Organism: Homo sapiens
Source: Enrichr library LINCS L1000 Chem Pert
Set type: genes differentially expressed after treatment with a drug or compound
Resource: https://clue.io/

Up-regulated or higher (75):
AASS, ABCA5, ABCA6, ABCF2, ADAMTS8, ADGRG1, ADRA1A, AKR1B1, ALOX5AP, AOX1, APMAP, ARHGAP19, ATP2A3, ATP2B1, BAHCC1, BEX4, BNIP3L, BRD3OS, CAPG, CDC14B, CEND1, CLIP1, COX7C, CPOX, CYLD,
DDB2, DDX31, ENDOU, ENPP1, FAM131B, FAM234B, FN1, GOLGA1, HBB, HNRNPL, HUNK, ICAM1, IFT122, IGSF3, IKZF1, IL16, ITCH, ITGA5, KAZALD1, KCNJ12, KCNK5, KLHL9, LAMA2, LIG3, LMO4,
LOX, LRPAP1, MAPKAP1, MARS1, MAU2, MIS18A, NOX4, NPR1, NR0B1, NR0B2, NR4A2, NTRK2, PDGFRA, PGAM1, PPP2R5D, PTN, PTPRC, RTN3, SEC23A, SH3BP5, SLC27A3, TBC1D1, TM9SF2, TMEM63A, UBR7

Down-regulated or lower (116):
DOP1A, CRLF1, FH, PSMA7, ATP2A3, VPS50, DDR2, ZNF79, ALPK3, GUCY1A1, TRMT13, EHD3, ECEL1, ZBTB3, DPH5, COPS8, CDK5R1, GFI1B, GABRR2, FGF18, ABCD3, RPIA, BECN1, CHIC2, MELK,
KRT10, KRT31, EML3, ADCY2, BBX, CEP57, ATF4, DMP1, AURKA, ACTL7A, FPGS, ZRSR2, ATP6V1A, APLNR, DPM3, ATP6V1D, IMPG2, LAMP2, ZNHIT6, HK1, DDX19A, RETREG2, CDK10, BLK, GATA3,
ZNF839, FAM53B, CNDP2, ZNF821, GABRA2, FGF12, ARHGAP15, CD86, ARPP19, HSPH1, ARFRP1, CHL1, MYDGF, CEACAM1, CD8B, DIAPH1, RNPS1, ABCB9, ADSS2, ZNF783, CTTN, HAX1, CDC14B, ZP2, CRB1,
CDK13, ZNF407, ISL1, BAHD1, BNIP3, BRD4, ZNHIT2, ARHGEF3, CEP170, ZNF862, PIGV, BLTP2, IL1B, TOP2A, CNGB1, PPP1R12B, CYP4B1, FEN1, GNPDA1, GMPS, CXCL2, FXR1, IGHM, ARIH2, CCNA2,
CCL22, ZSCAN12, CUL9, MBOAT7, ABCC3, ZSCAN16, APEH, ANGEL2, CRTAP, ZYX, RNH1, CRYZ, FDPS, ZPBP, CSTF2, APOC1

Gene list: CPC014 HEPG2 6H-BRD-U74615290-10.0
